Organism: Rattus norvegicus
Source: Enrichr library DrugMatrix
Set type: genes differentially expressed in rat or human cells and tissues after a compound
Resource: https://ntp.niehs.nih.gov/drugmatrix/

Up-regulated or higher (306):
A2m, Abca8a, Abcc2, Abhd14b, Acaa1b, Acaa2, Acox2, Acp3, Acsl4, Acyp1, Adhfe1, Adi1, Agl, Agxt2, Akr1d1, Akr7a3, Alas1, Ang, Aox1, Apcs, Apoa1, Apoa2, Apoa5, Apoc1, Apoe,
Arg1, Asgr2, Atp5f1a, Atp5mc1, Atp5pb, Atp6v1f, Azgp1, Baat, Bcas2, Bri3, Bsg, Btf3, C13h1orf115, C4bpa, C9, Ca3, Ccnt2, Ccs, Cd63, Cdc42, Cdo1, Cdv3l1, Cela1, Ces1e, CES5,
Cfi, Cideb, Cisd1, Cldn3, Clic2, Clu, Cmbl, Cmpk2, Cox7a2l, Cp, Creg1, Crym, Cth, Cxxc5, Cyb5a, Cyp2e1, Cyp3a18, Cyp3a23-3a1, Cyp51, Cyp7a1, Dars1, Ddx6, Decr1, Desi2, Dhrs1,
Dmgdh, Dnajc12, Dpys, Dram2, Eef1b2, Eef2k, Egfr, Ehhadh, Emc3, Enpp2, Ephx1, Ephx2, Esd, F10, F5, Fabp7, Fahd1, Fam111a, Farsb, Ar, Fetub, Fgb, Fmo1, Fmo5, Gamt,
Gc, Gch1, Gchfr, Gclc, Gclm, Gda, Gemin6, Glyatl2, Gnb1, Gne, Gnmt, Grhpr, Grpel1, Gsr, Gsta2, Gstm1, Gsta3, Gys2, Hacl1, Hadh, Hadhb, Hand1, Hcfc1r1, Herpud1, Hibadh, Higd2a,
Hmgcr, Hmgcs1, Hnrnpf, Hnrnpk, Hsbp1, Hsd17b2, HSD3B, Hspa13, Hspa8, Hspb8, Icam1, Idi1, Imp3, Inmt, Ipo7, Isca2, Itih3, Klf15, Klkb1, Kmo, Kynu, Lamp1, Lamtor2, Lamtor4, Larp4b,
Lcat, Lcn2, Lgals8, LOC366772, LOC679725, LOC685548, Lrp11, Lrpprc, Macrod1, Map2k5, Masp2, Mat1a, Mbl1, Mcee, Mfsd2a, Mif, Mpc1, Mrpl18, Mrpl27, Mrpl41, Mrps18b, Mrps25, Msmo1, Msrb1, Mst1,
Mtarc1, Mtdh, Mxd4, Myo9b, Ndfip1, Ndufa5, Ndufb5, Ndufb7, Ndufs2, Ndufs7, Ninj1, Nipsnap1, Nipsnap3a, Nit2, Npm1, Nqo1, Nr0b2, Nrbp2, Nrep, Nsdhl, Nupr1, Optn, Orm1, Otc, Oxr1,
Pabir1, Pacsin3, Park7, Pbld1, Pccb, Pfdn5, Pfkfb1, Pgrmc1, Pkdcc, Plg, Plpp3, Pc, Pold4, Pole4, Polr2i, Pon1, Ppcs, Ppdpf, Ppm1a, Prdx1, Proc, Prph, Psma1, Psma2, Psma4,
Psma6, Psmd3, Psmd6, Pxmp2, Rab5if, Rad23b, Rarres2, Rbbp7, Rbp1, Rcl1, Rdh7, Reep6, Retsat, Rmnd5a, Rnase4, Rnaset2, Rnd2, Rnls, Rpl10, Rpl12, Rpl23, Rpl39, Rpl6, Rps10, Rps11,
Rps17, Rps19, Rps20, Rps6, Rraga, Sar1b, Sc5d, Scp2, Sdc2, Sdhb, Sdhd, Sds, Sec11a, Sec22b, Serpina3m, Sert1, Sft2d1, Slc22a1, Slc25a20, Slc2a2, Slc37a4, Smad5, Smim14, Snx2, Spp2,
Srrm2, Srsf5, Ssna1, Stbd1, Stmp1, Sult1e1, Taldo1, Tars1, Tbca, Tmbim6, Tmem176a, Tmem205, Tmt1a, Tob2, Tpt1, Trap1, Trappc6a, Trir, Tsku, Txndc15, Ube2v2, Ugp2, UGT1A6, Upb1, Vmp1,
Vps29, Wbp1l, Xylb, Ypel3, Zfp354a

Down-regulated or lower (294):
Notch2, Khk, Psmb3, Psma5, G3bp2, Smpd1, Fads2, Cxcl1, Mrpl15, Sap18, S100a16, Abcc6, Pdk2, LOC120101643, Avpr1a, Spcs3, Naxe, H1f0, Cox7b, Gucy1b2, Rps15, Tsen34, Timm10, Selenof, Pld2,
Sephs2, Ppp1r3c, Ptgis, Peli1, Mgat3, Gars1, Abcb11, Pts, Tmem97, Slc25a10, Timm13, Bckdhb, Uox, Ceacam1, Glul, Ldhal1, Fbxw5, Tagln2, Tacr1, Foxa2, Tomm22, Prg2, Vdac3, Ier2, Prelid1,
Dapk1, Cyp2c22, Vdac2, Cpq, Cxcl12, Fasn, Mrps5, Osbpl9, Tmed10, Nedd8, Uqcrh, Tmcc2, Tmed9, Hao2, Pdia4, Pah, Sult1a1, RGD1565157, Tubb5, Rheb, C1qa, Xpo7, Banf1, Atp5po, Rai14,
Cul3, Ddc, Zfp36l1, Serpina10, G0s2, Alad, Pdia3, Cd14, Erlin1, Alas2, Selenop, Comt, Acads, Ergic1, Pecr, Smagp, Arl6ip5, C1h11orf58, Tln2, Cyp2f4, Katnbl1, Rab38, Plau, Pgk1, Anp32e,
Dcxr, Serf2, Hsd3b7, Ube2l6, Ebpl, C4bpb, Rrp7a, Fh, Ccl6, Serp1, Tnfaip1, Mrpl28, Anxa1, Rpl10a, Spon2, RGD1561181, Tyrobp, Hspa5, Acy1, Babam2, Psmg1, Ywhah, RGD1309362, Gjb1, Lrp1,
Serping1, Pnp, Rack1, Glod5, Agpat2, Sod1, Atp5mc2, Mtarc2, Tram1, C1qc, Dio1, Fth1, Rbm25l1, Pemt, Cyp4f6, Cyp1a2, Vkorc1, Ugt2b15, Tfrc, Swi5, Pgap6, Hnrnpm, Lage3, Csrp1, Atf3,
Btg2, Macroh2a1, Hmga2, Usp3, Hspb3, Pgam1, Mmp14, Itpa, Enpp3, Dnajc15, Haao, Pttg1ip, R3hdm2, Slc34a2, Tcp1, Ghdc, Adh1c, Hmgb2, Slc25a25, Rpl18, Psmb4, Copa, Gbe1, Acadl, Phlda3,
Bcap31, Pck1, Ola1, Aadac, St3gal6, Pnrc1, Ndufb11, Cyp2c6, Hsd17b10, Kctd6, Mgmt, Psmb7, Rps8, Psmc2, Sumo3, Pigr, Napa, Stmn1, Calm2, Cox5a, Ahcy, Ndufb8, Ftcd, Slc39a8, Cd74,
Cdh17, Flna, Cops4, Urah, Emc10, Sypl1, P4hb, Pmpca, Acadm, Itm2c, Cnpy3, Tubb4b, Atp5f1c, Serpina3c, Nfe2l2, Eif5, Acadvl, Sptbn1, Cdc50a, G6pc1, Tmem256, Irf2bpl, S100a9, Tle5, Faap24,
Prdx2, Gabarap, Hp, Sqor, Serpind1, Ppa1, Htra1, Slc38a2, Popdc2, Serpina3n, Akr1c14, Asic3, Pitpnb, Pfdn1, Got2, Slpi, Txnip, Fbxo7, Cib2, Tmed7, Tent2, Unc5a, Alb, Maob, Actl6a,
Snx5, Atp5mc3, Rbm8a, Chchd3, Shmt2, Lypla1, Phb2, Kcna2, LOC100125365, Mgst1, Samm50, Cpb2, Acp2, Canx, Psme1, Selenbp1, Acox1, Nlgn2, Rbis, Tollip, C18h18orf32, Hrg, Osgin1, Ctsf, Echs1,
Dusp2, Slco1a1, Myd88, Mpp1, Snx3, Ubl3, Serpina11, Prodh2, Tst, Mdh2, Inhbe, Trnt1, Adora3, Csad, Adipor2, Urod, Vps51, Sparc, Ttc13

Gene list: Bithionol-59 mg/kg in Corn Oil-Rat-Liver-5d
